Organism: Homo sapiens
Source: Enrichr library LINCS L1000 Chem Pert
Set type: genes differentially expressed after treatment with a drug or compound
Resource: https://clue.io/

Up-regulated or higher (100):
AAK1 AASS ADGRB1 ADH5 AGK AKAP9 AKR1C1 ALDOB ALMS1 AMPD2 AMT AMZ2 ANKRD12 APEH ARFIP1 ARHGAP26 ARPC2 ARTN ASB4 ATG9A ATP5MG ATP6V1E1 AZGP1P1 B3GALT1 BAG3
BAHD1 BNC2 C6orf62 CAPZA2 CASKIN2 CASP10 CCL5 CCR3 CD4 CD81 CD86 CDHR1 CDO1 CENPN CEP97 CHD5 CIZ1 CLEC16A CLN3 CLTA CRB1 CRBN CREB3L1 CRY2 DICER1
DUSP14 EDA EHMT1 EP300 ERG ERGIC3 ERLIN1 FRZB GNAI3 GPNMB GPR22 GRWD1 HAUS5 HEBP1 HEMK1 HLF HLTF HMBS HSP90B1 HSPG2 ITCH KCND3 LOC100170939 MARCKS MBNL2
MELK METTL4 MOG NOC2L NPAS2 NPBWR2 P2RY13 PAPPA2 PHGDH PIP4K2C PKP3 PLEKHH3 POLD4 PRKG1 PTK2B RPAP1 SNHG20 SPICE1 SYNGR3 TAF6 TCERG1 TGFBR2 TMEM258 VIPAS39 ZNF586

Down-regulated or lower (22):
- ARHGAP33 (Rho GTPase activating protein 33)
- XBP1 (X-box binding protein 1)
- APOE (apolipoprotein E)
- KAZN (kazrin, periplakin interacting protein)
- ALG12 (ALG12 alpha-1,6-mannosyltransferase)
- NRIP3 (nuclear receptor interacting protein 3)
- BAHCC1 (BAH domain and coiled-coil containing 1)
- SKIC2 (SKI2 subunit of superkiller complex)
- HBB (hemoglobin subunit beta)
- CAPN9 (calpain 9)
- APOBEC1 (apolipoprotein B mRNA editing enzyme catalytic subunit 1)
- EIF5A (eukaryotic translation initiation factor 5A)
- CLEC7A (C-type lectin domain containing 7A)
- ATXN10 (ataxin 10)
- IL22RA1 (interleukin 22 receptor subunit alpha 1)
- ATP6V0A2 (ATPase H+ transporting V0 subunit a2)
- CPNE6 (copine 6)
- NRIP2 (nuclear receptor interacting protein 2)
- BCL7A (BAF chromatin remodeling complex subunit BCL7A)
- H2BC8 (H2B clustered histone 8)
- EIF1 (eukaryotic translation initiation factor 1)
- CHIC2 (cysteine rich hydrophobic domain 2)

Gene set: CPC006 SW948 6H-BRD-K92301463-10.0
